Organism: Homo sapiens
Source: Harmonizome dataset Tahoe Therapeutics Tahoe 100M Perturbation Atlas
Set type: drug perturbation
Association: gene-drug perturbation associations by differential expression of gene following drug perturbation
Measurement: gene expression by RNA-seq

Increased expression (100):
- TXNRD1 (thioredoxin reductase 1)
- ERO1A (endoplasmic reticulum oxidoreductase 1 alpha)
- CES1 (carboxylesterase 1)
- FAM13A (family with sequence similarity 13 member A)
- NGLY1 (N-glycanase 1)
- SOD2 (superoxide dismutase 2)
- CAMTA1 (calmodulin binding transcription activator 1)
- NAMPT (nicotinamide phosphoribosyltransferase)
- FHIP1A (FHF complex subunit HOOK interacting protein 1A)
- ARRDC3 (arrestin domain containing 3)
- HELZ (helicase with zinc finger)
- SLC5A3 (solute carrier family 5 member 3)
- TMEM165 (transmembrane protein 165)
- OGA (O-GlcNAcase)
- KANSL1 (KAT8 regulatory NSL complex subunit 1)
- HOOK2 (hook microtubule tethering protein 2)
- ADAM17 (ADAM metallopeptidase domain 17)
- GRB10 (growth factor receptor bound protein 10)
- RBPJ (recombination signal binding protein for immunoglobulin kappa J region)
- SLC6A6 (solute carrier family 6 member 6)
- CCNL1 (cyclin L1)
- UBA6 (ubiquitin like modifier activating enzyme 6)
- ANKRD10 (ankyrin repeat domain 10)
- KDM2A (lysine demethylase 2A)
- ZFC3H1 (zinc finger C3H1-type containing)
- ZC3H11A (zinc finger CCCH-type containing 11A)
- KDM6A (lysine demethylase 6A)
- AGO2 (argonaute RISC catalytic component 2)
- OGT (O-linked N-acetylglucosamine (GlcNAc) transferase)
- USP9X (ubiquitin specific peptidase 9 X-linked)
- UBE2O (ubiquitin conjugating enzyme E2 O)
- YEATS2 (YEATS domain containing 2)
- SUCO (SUN domain containing ossification factor)
- DTNA (dystrobrevin alpha)
- TNIP1 (TNFAIP3 interacting protein 1)
- MGAT5 (alpha-1,6-mannosylglycoprotein 6-beta-N-acetylglucosaminyltransferase)
- SMG1 (SMG1 nonsense mediated mRNA decay associated PI3K related kinase)
- FNIP1 (folliculin interacting protein 1)
- RUNX1 (RUNX family transcription factor 1)
- SPAG9 (sperm associated antigen 9)
- TBC1D22A (TBC1 domain family member 22A)
- GPATCH2L (G-patch domain containing 2 like)
- CYLD (CYLD lysine 63 deubiquitinase)
- PUM2 (pumilio RNA binding family member 2)
- TSC22D2 (TSC22 domain family member 2)
- TPD52 (tumor protein D52)
- MRPS6 (mitochondrial ribosomal protein S6)
- ABTB2 (ankyrin repeat and BTB domain containing 2)
- BIRC2 (baculoviral IAP repeat containing 2)
- BTAF1 (B-TFIID TATA-box binding protein associated factor 1)
- LPCAT2 (lysophosphatidylcholine acyltransferase 2)
- EYA2 (EYA transcriptional coactivator and phosphatase 2)
- ESCO1 (establishment of sister chromatid cohesion N-acetyltransferase 1)
- MYO1B (myosin IB)
- PTGS2 (prostaglandin-endoperoxide synthase 2)
- TM9SF3 (transmembrane 9 superfamily member 3)
- SEC31A (SEC31 homolog A, COPII component)
- PHC3 (polyhomeotic homolog 3)
- RLIM (ring finger protein, LIM domain interacting)
- SRP54 (signal recognition particle 54)
- ZNF292 (zinc finger protein 292)
- CPEB2 (cytoplasmic polyadenylation element binding protein 2)
- PPP6R3 (protein phosphatase 6 regulatory subunit 3)
- MYH9 (myosin heavy chain 9)
- VOPP1 (VOPP1 WW domain binding protein)
- DDX17 (DEAD-box helicase 17)
- INSIG2 (insulin induced gene 2)
- KDM3A (lysine demethylase 3A)
- PLEC (plectin)
- CNOT1 (CCR4-NOT transcription complex subunit 1)
- TMEM39A (transmembrane protein 39A)
- STRN3 (striatin 3)
- ANO6 (anoctamin 6)
- NPTN (neuroplastin)
- PPP1R15B (protein phosphatase 1 regulatory subunit 15B)
- ZFR (zinc finger RNA binding protein)
- ATP13A3 (ATPase 13A3)
- ARL5B (ARF like GTPase 5B)
- COG5 (component of oligomeric golgi complex 5)
- YAP1 (Yes1 associated transcriptional regulator)
- NUP58 (nucleoporin 58)
- MAP3K2 (mitogen-activated protein kinase kinase kinase 2)
- NCKAP1 (NCK associated protein 1)
- HBP1 (HMG-box transcription factor 1)
- UBR5 (ubiquitin protein ligase E3 component n-recognin 5)
- MARF1 (meiosis regulator and mRNA stability factor 1)
- TENT5A (terminal nucleotidyltransferase 5A)
- HYOU1 (hypoxia up-regulated 1)
- NEK7 (NIMA related kinase 7)
- DDX6 (DEAD-box helicase 6)
- SP3 (Sp3 transcription factor)
- ARID2 (AT-rich interaction domain 2)
- BRWD3 (bromodomain and WD repeat domain containing 3)
- TNKS2 (tankyrase 2)
- RNF169 (ring finger protein 169)
- ROBO1 (roundabout guidance receptor 1)
- MXI1 (MAX interactor 1, dimerization protein)
- KMT2E (lysine methyltransferase 2E (inactive))
- PCNX1 (pecanex 1)
- ARFGEF2 (ARF guanine nucleotide exchange factor 2)

Decreased expression (100):
GAPDH, TMSB10, MT2A, ASPH, THSD4, EGFR, PTPRM, CAV1, RPS3, PTMA, FTL, PDE4D, ACTG1, CEACAM6, RPLP1, RPL37A, PDLIM5, SEC61G, SCEL, CXCL8, RPL35A, HSP90AA1, LDHA, CEACAM5, PKM,
RPS12, PITPNC1, INTS6, S100A10, CD55, ENO1, ANXA2, SHANK2, RPS8, LMO7, PHLDB2, RPS6, TPT1, RPL34, LOC112694756, S100P, RIMS2, IGFBP5, EGR1, RPS27A, LPP, RPL31, EFNA5, MYO1E, MAML3,
ITGB1, AGAP1, RPL12, RPL37, RPL11, RPS17, KRT7, PM20D1, KRT18, HERC4, CST3, LAMA4, RPS25, ZSWIM6, B2M, IMMP2L, RPL30, RPL19, CUX1, GPRC5A, RPS19, CCND1, MYL12A, CALM1, IGFBP3,
NABP1, AREG, SLC38A1, FTH1, EIF1, RPS27, DOCK5, ARIH1, RPL9, SLC25A37, AKAP12, CPE, FOXP1, CCSER1, RPL36, MYOF, RPL23, OSMR, CAV2, RPL17-C18orf32, IFI6, UQCRB, S100A11, RACK1, VCL

Gene list: Doxorubicin (hydrochloride)_NCI-H1573
Doxorubicin (hydrochloride) perturbation in NCI-H1573 cell line (Tahoe Therapeutics)
